Gene set: LOX-1_OE_GDS4262_432_human_HAECT - aortic endothelial cell line - 2 Hours
Species: Homo sapiens
Database: Harmonizome dataset GEO Signatures of Differentially Expressed Genes for Gene Perturbations
Study: GDS4262
Link: http://www.ncbi.nlm.nih.gov/geo/query/acc.cgi?acc=GDS4262
Set type: gene perturbation
Association: gene-gene associations by differential expression of gene A following perturbation of gene B
Measurement: gene expression by microarray

Increased expression (216):
ALG14 F2RL2 MRGPRX1 DENND2C LOC93463 LOC728690 TRUB2 HSBP1L1 ACAA1 LCN15 LINC01098 DYNLL1 PDE2A ASPHD1 CT83 LINC01096 SNHG12 SLC30A5 BST2 LOC285628 NUP58 CCDC54 C3orf22 SCGB1A1 IL12A-AS1
IL2RG LOC283588 RPS19 LOC646778 CAPN14 COX7A2L LOC101928012 OR51B4 SEC22B MGC15885 DLX5 PHF20 ZDHHC15 COMTD1 C1RL DRAP1 TMED6 LOC441124 BRIX1 LINC00112 IGSF6 LOC101929504 NNMT HOMER2 CCDC74B
CPA5 FXR2 WNT2 REV3L KDM5D ANXA5 GIT1 CYP4F8 COPS6 CD48 HCFC1R1 TMEM183A MYOG NCKAP1L EFEMP2 SSBP2 NCOA2 TANK ERN1 CPSF3 ZNF57 TBATA OR10C1 MYO5A ZFP2
NRAS IL13RA2 LMAN1 CNOT12 CYP1B1-AS1 MRAP2 LOC101927286 BCAT1 EWSAT1 TRPV4 IQGAP2 CALML5 LOC101928847 MXI1 FAM238C SERBP1 SNX9 CCDC160 CHRNG XPR1 C2CD4C KLRC4 MSTO1 MED31 ARHGAP19
JAG1 TPGS2 SLC38A7 UBR5 CHRM1 PITRM1 XK R3HDM2 ITGAE SPAG9 ARCN1 BNIP2 ZNF660 KRTAP4-1 PPIE RCOR2 LOC101927273 PEX11B CAV3 TMSB10 SERPINA6 PHC1 PRR35 WDR11 CIMAP3
NUTM2B-AS1 SMYD4 TSPAN7 VMA12 PNMA2 HTR1B ZNF484 FBXO9 GTF2E1 UROD OR51E2 LOC100131564 MIS12 LOC101926915 BRCA1 YWHAE SH3YL1 LOC100288310 USP37 LOC157503 GPR18 MTFR1L OR1G1 GATC ITGB5
CNPY4 PRR13 PLEKHG4 LINC00708 CD180 DNAI7 RPL13A EEF1AKMT1 TXNL4B ANKRD44-IT1 LPP NRK PHF2P1 HOGA1 NPY NISCH PLA2G10 ENPP6 PARP12 EBPL FHOD3 TRAPPC5 COA1 NUP85 LOC101929172
SDHAP1 CLDN8 LINC00298 MTMR4 RPRM CASP16P CEP57L1 LOC101927641 FBXL22 PRND ITPKC HORMAD1 GLRA1 LY6G6D LINC00639 SRMS LOC145694 LINC00260 SMAD2 OVAAL FLJ31945 ZNF286A SLC19A3 LOC339666 AURKC
WSCD1 SRSF12 RWDD2B LOC100506082 LINC01432 ARPC3 ACVR2B-AS1 RAI14 PSMD9 GLRX CPO CORO1C LOC101929454 IQCK LAG3 B3GNT8

Decreased expression (268):
C1orf159, GALR3, PRSS50, ADAP2, CLCA3P, FLJ38773, CUBN, ZIM3, KCNB1, LOC100507384, PAQR3, NKX2-2, FGFBP1, OR7A5, ALCAM, MTAP, GNG13, RFPL1S, LINC00954, ARHGEF28, ZDHHC7, PHKA1-AS1, TNC, LOC157860, LRPAP1,
EMC4, BMX, IL1RAPL2, DAOA-AS1, RPS6KA2-AS1, PCP2, VTCN1, CYP24A1, ARSD, CYLC1, LOC100506236, CFAP100, LOC101929241, FLJ32742, SSTR5, MRTO4, KRTAP2-1, FCN2, GLIS3, EPYC, OST4, CLIC1, FAM228A, UBA2, ULBP3,
FAR1, LINC01516, UQCR11, LINC00693, VCAM1, LDHAL6B, VPREB3, PSMC1, LOC101928135, MRPS25, BLZF1, MTX3, NRROS, LOC646548, DNMT3B, KHDC1L, EPHX4, LOC100130548, RGPD4-DT, GPR22, SSX7, LINC01087, IGFL2, EXD1, CHPF2,
ZNF417, NR5A1, XAGE3, RPL3, CRISPLD1, TAGLN3, ODF1, PCDHB2, RTN4RL1, PDCD2, LINC00473, USH2A, OR7E19P, MSL3, LINC00857, ALOX5AP, UGT2B4, FRY-AS1, APOF, SLC25A31, DKK1, EIF1B, GSC2, LINC01514, PEX11A,
PDE4D, RFX6, LINC00566, DUSP19, PANX3, CYB5D1, PRSS21, MBNL1, TENT5D, RAB8B, FAM53B-AS1, ETV4, DKK4, DPY19L2P3, GPAT2, TMEM91, TFAP2D, HCK, RHBDL1, VARS1, SYT2, LOC101927131, NBAS, DLK1, ATF7IP2,
THAP1, LOC101928823, TSPOAP1, LOC101929312, CKB, TXNDC17, LINC00463, LOC283045, SILC1, LOC100240735, S100A7A, NR4A2, SLC16A10, TAS2R45, NFATC3, LOC100130458, NACC2, PROP1, RENBP, MFHAS1, NRIP2, NCF2, SRD5A1, LOC100996654, EGFL7,
IL17B, LOC100127940, ARPC4, SH3GLB1, IGLON5, HCG4, NIPSNAP1, EOLA1-DT, SDCBP, MMP21, KLHL32, MGAT1, LOC101928710, INSR, IGLV1-44, EIF3B, TBC1D10B, AASDH, HRC, NPBWR1, ZGLP1, ZNF461, DACH2, DCAF12L2, GPR83,
PROK2, LOC101929570, AFM, LINC02909, LINC01227, NDST1, OR10H3, MMGT1, LINC01102, TMEM170A, LOC440346, RNF157-AS1, SNCAIP-AS3, LOC100132077, UCMA, LOC284950, ATP7A, LMO7DN, CXXC5, LOC728084, HDAC5, VRK1, TSPYL6, YAP1, RAP1A,
H1-9P, CES1, AADACL2, SLC46A2, LINC01029, FCGR2B, EEA1, CYP4F11, LOC100130429, ARL11, LINC00558, CHRDL1, IFNA21, DUSP22, SPRNP1, CHEK2, CKAP5, FLJ41455, C1QTNF1-AS1, PRO1596, SLC35E2B, IMMP1L, ANKS1A, SLC52A3, CEP55,
EFCAB3, RASSF2, CDY1, AP1B1, CNN1, TENM4, OGFOD2, LAMP2, WFDC3, GABBR1, TIFAB, VSTM1, NUDT4B, CTSL, SSX3, UQCRQ, NT5C3B, ENSA, LINC00309, CRISP3, TST, PCNA, LINC01257, CCDC102B, DNAAF1,
LINC00102, SOX1-OT, SSTR5-AS1, CUL4B, ATP7B, NCOA3, EEF2K, RP1L1, LOC100129104, HSFX2, LINC00467, RMI1, CAPN12, DDX52, PPP4R2, LOC646736, LGSN, LOC100507351
